# BTS-54505

Organism: Homo sapiens
Source: Enrichr library LINCS L1000 Chem Pert Consensus Sigs
Set type: genes differentially expressed after treatment with a drug or compound
Resource: https://maayanlab.cloud/sigcom-lincs/#/Download

Up-regulated or higher (244):
KIF20A, CELSR2, DAXX, STMN2, NTRK2, LMNB1, CCNB2, ASS1, CHST1, GPER1, GCH1, NRN1, SCGB1D2, SRM, PDE2A, GNAS, ADAM28, RRS1, LOX, NR2F2, PDGFD, RGS4, CPE, MLH1, ATIC,
RAPGEF5, PEG3, ACTG2, MYLK, DEPP1, RGS5, ROBO1, SWAP70, OXA1L, AGPS, COL18A1, NOLC1, PCSK1, BRCA1, SCGB2A1, PSCA, VPS28, SKAP2, ATP5PD, SYNM, DMD, UGT2B17, CLEC2B, WFDC1, LASP1,
PITPNB, SMARCE1, AHNAK2, MECOM, RAB21, AMDHD2, IGFBP1, SLC25A13, APBB2, CLGN, HEY1, PDE1A, STC1, DARS2, CDH11, CLDN10, SPAG5, TCN1, FANCI, TRIM29, ADIRF, LARP1, NMNAT2, IGF1R, OLFM1,
CHRM3, LMO3, TFAP2C, EGLN3, TRIM36, DTX4, SCGB2A2, CNR1, HES1, CLC, BAZ1A, MUC16, DPYD, LIMCH1, NAV2, CXCL14, TRAPPC3, ALCAM, GLUL, PDCD4, ARNT2, NCAPG, MAGEA3, NPTX2, CD40,
MAB21L2, GNAI1, KHDRBS3, MT1M, CXADR, UBR7, HNRNPA2B1, KIF5C, SLC25A15, ADRA2A, IGF2BP3, ARL4A, CHEK1, MAGEA1, LMO2, MAOB, CYP4B1, PBX3, SELENBP1, BHLHE41, PRKAR2A, FKBP4, FABP4, VAT1, APOL2,
TSC22D1, MAST4, MYH11, PPRC1, TP53BP2, FKBP5, CPSF6, MARCKS, MAP3K5, INHBB, CYP26B1, PUDP, OSBPL10, SMC1A, COL9A3, FCGBP, SASH1, CD302, LSM5, FGFR2, SEC14L1, SLC30A1, SGK1, TXNDC9, PPL,
CPS1, IGFBP2, LAMP5, SST, DOK5, NFIB, HSD17B2, PHF10, SPR, CHL1, NUP93, LYPD1, TENT5A, CALD1, SPINK5, CCT5, MAP2K6, NUAK1, BEX3, KCTD12, PODXL, UGT2B28, KIF18A, EIF5, HOXD1,
PEBP1, ZC3HAV1, DNAJC12, BEX1, RBBP4, HSPH1, IGFBP5, SDC2, RET, MXRA5, OXTR, TBX3, UBE2C, HEPH, WEE1, ZNF532, NUP85, PSMD4, HOXC6, SLC6A14, RASIP1, LAP3, GPC3, PSMD11, TCIM,
SHC1, FABP1, CHGA, TFDP1, PURA, CES3, MATN2, ASRGL1, HAPLN1, PLK1, VAV3, CBX1, CBR3, PIK3C2B, STC2, CDKN2A, MSLN, MEIS1, PNOC, CD36, PPP1R13B, FRZB, SERPINB5, UCP2, AQP3,
HMGCS2, SEZ6L2, ASXL2, CHN2, XPO7, MAFB, SQOR, MUC2, RREB1, MT1F, ACKR3, TLR4, MAP7, A2M, COL3A1, SOX9, MRPS31, L1CAM, FARP1

Down-regulated or lower (245):
ABCC1, ABHD17A, ACOT9, ACSL1, ADAM9, AK1, AKR1C2, AKR1C3, ALDH1A1, ALDH1A3, ALDH2, ALDH3A1, ANKRA2, ANO3, ANPEP, APMAP, APOBEC3G, AREG, ARMCX1, ARPP19, ATP8A1, AZGP1, BAG2, BCL2A1, BCL3,
BEX4, BIN1, BIN2, BSG, BTG2, C2CD5, CALB1, CAPG, CAPN3, CASP8, CAV1, CCL20, CCL4, CCN1, CCR7, CD151, CD44, CD48, CD52, CD69, CD9, CDC20, CEACAM6, CHRDL1, CIAO2B,
CKM, CLCA2, CLDN4, CLDND1, COCH, COQ8A, CPM, CSTA, CTSB, CTSH, CYP1B1, DAPK1, DAZAP2, DDX3Y, DIXDC1, DLD, DNAJB9, DNTT, DPM3, DYNLT1, EGR1, EGR2, EIF1AY, EIF2AK3, ELP5,
EMP3, ENC1, ENPP4, EPHX1, ERBB3, EREG, ETNK1, EXT1, FAM171A1, FBN2, FBXO11, FCN1, FEZ1, FIS1, FKBP11, FKBP14, FOS, FSTL1, FXYD3, G0S2, G6PD, GABARAPL1, GCNT1, GFPT2, GLS,
GNLY, GOLM1, GOLT1B, GPR137B, GPR65, GPX1, GPX3, GRB14, GSAP, GSTP1, GZMB, HACD1, HBD, HCLS1, HLA-A, HLA-B, HLA-C, HLA-DQA1, HLA-E, HLA-F, HPGDS, IDI1, IFITM1, IFITM2, IFITM3,
IGFBP6, IKZF1, IL2RB, IL32, IL7R, INHBA, ITGAM, JUNB, KDM5D, KLF2, KLHL41, KRT19, KRT7, LCN2, LGALS1, LGALS3, LSP1, LST1, LTF, LYN, MAGED1, MAPKBP1, MB, MCOLN1, MICAL1,
MLF2, MMP7, MOXD1, MPP1, MRPS35, MXRA7, MYH2, NAMPT, NBL1, NCF2, NDUFA3, NETO2, NKG7, NMT2, NPC2, NR1H2, NR4A2, NR4A3, OPTN, PAGE4, PBXIP1, PCNA, PCP4, PDE4DIP, PDP1,
PENK, PGC, PHYH, PLBD1, PLD3, PMM1, PNKP, POLD4, POLE3, PPM1B, PPP1R15A, PRF1, PRPF18, PRPF4, RAB11FIP1, RAB38, RASGRP1, RECQL, RELB, RIOK3, RNH1, RORA, RPS4Y1, S100A8, S100A9,
SELENOT, SERPINB2, SERPINE2, SESN1, SFRP1, SFRP4, SGCB, SLC15A2, SLC25A14, SLC75A1, SLN, SNRPB, SPP1, SRC, SRCAP, STAM, STAT4, STK26, STK38L, TARP, TGFB1, TGM2, TIMP1, TMEM123, TMEM158,
TMPRSS2, TNC, TNFSF4, TNIP1, TNNC1, TPD52L1, TPM4, TPSAB1, TRIM16, TRIP6, TSPO, TTN, TVP23B, UAP1, UBE2M, UQCRFS1, UXS1, VEGFA, XYLT1, YME1L1
